Gene set: LJP008 HEPG2 24H-(+)-JQ1-0.37
Species: Homo sapiens
Database: Enrichr library LINCS L1000 Chem Pert
Set type: genes differentially expressed after treatment with a drug or compound
Resource: https://clue.io/

Up-regulated or higher (33):
- AHNAK (AHNAK nucleoprotein)
- AMFR (autocrine motility factor receptor)
- ANXA1 (annexin A1)
- BIK (BCL2 interacting killer)
- CALM1 (calmodulin 1)
- CCDC92 (coiled-coil domain containing 92)
- CDH1 (cadherin 1)
- CLU (clusterin)
- DUSP6 (dual specificity phosphatase 6)
- EFNB2 (ephrin B2)
- FBXO11 (F-box protein 11)
- FSTL1 (follistatin like 1)
- GSTP1 (glutathione S-transferase pi 1)
- IFI27 (interferon alpha inducible protein 27)
- IMPDH2 (inosine monophosphate dehydrogenase 2)
- IRF9 (interferon regulatory factor 9)
- KLK6 (kallikrein related peptidase 6)
- KRT14 (keratin 14)
- LCN2 (lipocalin 2)
- LDHB (lactate dehydrogenase B)
- LGALS1 (galectin 1)
- MSN (moesin)
- OXTR (oxytocin receptor)
- QPCT (glutaminyl-peptide cyclotransferase)
- TACSTD2 (tumor associated calcium signal transducer 2)
- TIMP1 (TIMP metallopeptidase inhibitor 1)
- TM9SF3 (transmembrane 9 superfamily member 3)
- TUBA1A (tubulin alpha 1a)
- TUFT1 (tuftelin 1)
- UCHL1 (ubiquitin C-terminal hydrolase L1)
- VCL (vinculin)
- WNT5B (Wnt family member 5B)
- XIST (X inactive specific transcript)

Down-regulated or lower (68):
GBP2 GCH1 COL1A1 IL1R2 HSPB1 SERPINA1 GPX7 IGLV3-19 SELENBP1 CRYZ BDH1 PCOLCE NREP PKP1 ICAM2 SPP1 POLE2 CSTA FAP PTK2 TREM1 SPINK5 FRZB AEBP1 TGFBR2
IGLV2-23 HLA-DPA1 MAGEA3 CD79A TPSAB1 PDE4B PYCR1 MAGEA6 SORBS3 VCAN NUPR1 IGHM FABP6 IGL MAPK13 POSTN HSPH1 ME2 CD74 APOH FABP5 GUCY1A1 ELP1 IFI30 CA12
MFAP4 SNX10 FCGR1BP NETO2 IGKV4-1 HLA-DRA LAMB1 RNF144A IGLJ3 RAP1GAP CEACAM1 DNMT3A TPSB2 AIM2 TBC1D9 RPS11 CEACAM6 POU2AF1
